Organism: Homo sapiens
Source: Harmonizome dataset NIBR DRUG-seq U2OS MoA Box Gene Expression Profiles
Set type: drug perturbation
Association: gene-drug perturbation associations by differential expression of gene following drug perturbation
Measurement: gene expression by RNA-seq

Increased expression (2):
CCNI TMEM258

Set: BF-04-NQ13_0.01uM
Dose=0.01uM, Benzoic acid 6,6-dimethyl-3-(1,1,4-trioxo-1,2,5-thiadiazolidin-2-yl)-5,6,7,8-tetrahydronaphthalen-2-yl ester (Novartis, 17751500)
Link: https://pubchem.ncbi.nlm.nih.gov/compound/17751500
